Organism: Homo sapiens
Source: Enrichr library Sciplex Drug Perturbation Signatures 2025
Set type: genes differentially expressed after treatment with a drug or compound
Resource: https://jaspar.elixir.no/

Up-regulated or higher (499):
PTPN21, GDA, MTPN, CALU, ZKSCAN1, IFNAR2, PTPN11, RBMS1, ROBO1, KMT2C, AFF4, EZH2, RAD51B, HPS5, PRRC2C, MON2, TNRC18, MYOF, SIPA1L1, COQ8B, PRKD2, CAMSAP2, UEVLD, MAP4K5, TERF2,
GALNT1, MED14, SLC12A2, CFAP44, GRIPAP1, MEAK7, PHACTR4, VPS25, TRIP11, TRIM33, EPHX1, MKLN1, NEIL3, NXN, WDR72, NMNAT2, PLEKHA6, VGLL4, JUP, JTB, S100A4, TSPAN4, NONO, ATP1B1, TIMP1,
TMEM123, ZMYM4, XPR1, SLC35A4, ARHGAP18, STK38, ZFHX3, HORMAD1, TBL1X, SYTL2, G6PC3, MANSC1, OXNAD1, ESYT1, PCLO, LMNB2, FAF1, ERLEC1, CRLF3, SEPTIN9, ZNF217, LGALS3BP, FBXO9, APTX, TANC1,
HEATR5A, THOC2, LCORL, RBPJ, TCIRG1, TPD52L1, SLC17A5, PCDHB16, CADM2, LRRC28, ALKBH5, RNF43, FLII, PFKFB3, SAE1, FMN1, SANBR, TESC, CPEB4, RUVBL2, TBC1D4, TGIF1, PRRC2B, STIP1, MKI67,
AGO2, DHX37, PTPRK, RPS28, UFD1, TKT, CTDSPL, SCAF1, CUEDC1, CEP350, ERH, NSD1, LYRM4, CLTA, ADGRE5, MARCHF9, INTS6, VIRMA, CLIP2, AKAP13, CYBC1, CAPN1, STAM2, DENND1A, SAMD8,
CBX5, SECISBP2L, SRSF7, UTRN, KRT8, LRP10, L2HGDH, PITPNM2, HIF1A, PCGF3, GPHN, SOS1, LRRFIP1, TRAPPC12, XPO1, UGDH, ATG9A, SMYD3, ATG101, VPS72, UBL4A, ALDH3A1, EHD2, PAQR5, ELP4,
PACS1, EIF4G3, AKR1C2, XIAP, COX8A, COX6A1, SPINT2, AOPEP, KIF21A, ACACA, KIAA0586, EPN1, ABTB3, SKA2, NCAPD2, RHOA, RYK, SLC35F5, EPB41L1, SNX6, BRIP1, TMEM97, NFIB, LURAP1L, RFX3,
PDE4B, ANKRD28, MGAT5, ARB2A, SLC35B4, NMT1, TMSB10, OGFOD1, CDC42BPB, SDF4, ADI1, GPX2, TBC1D5, AHCTF1, YLPM1, OST4, TMED10, CCNT1, MCM3AP, PRDX1, GSK3B, TRRAP, METTL21A, ARHGAP35, NAA16,
ABTB2, NRCAM, KIAA0753, ARHGAP5, PHGDH, NEDD4, FUCA2, ACOT7, SH3D19, EREG, SLCO3A1, MTMR12, PCNA, CPSF3, GANAB, TRAK1, AHSA1, ISG20L2, SDHA, ALG13, SFMBT2, TNFSF15, REV3L, VKORC1, HSPH1,
SUN2, RNF170, CST3, OSGIN2, KANSL1L, SLIT3, SYT1, NAA25, PCBD1, INO80, UBTF, BPTF, PARN, SCAMP5, PEMT, MPHOSPH9, ZDHHC24, SYNE2, ASH1L, DST, ABCC1, MAVS, RUVBL1, NIPSNAP1, MAD1L1,
UBP1, ANAPC16, WDR36, PRPSAP2, LNX1, WDR11, SREBF2, EYA4, THRAP3, BMP2K, CD320, CD81, KIFC3, ABI2, NRAS, AKR1C3, ZNF251, CHD3, TTBK2, ALDH1A1, AUTS2, RPAIN, DSTN, ATRX, PIK3C2A,
ROCK2, GPHRA, ABCC5, CNNM1, GLS2, PROC, COL4A5, APP, CDC42BPA, BMPR1A, RABAC1, ASCC3, GON4L, CD151, TASOR, NQO1, DNHD1, HEXA, MRPL19, KANK1, CLU, DNTTIP2, CNTRL, MAST4, KTN1,
LITAF, SOCS5, GPBP1, MARK3, DDX56, P3H4, TNPO2, PARD6B, ANAPC11, SYNE1, MYH9, DDRGK1, PXDN, EFL1, ARHGEF11, CDC27, RPS27L, MPZ, SOCS6, ARID4A, MAML2, TBXAS1, NAA50, NEBL, RPS27,
CNOT1, COX7B, DENND1B, CTSD, VMP1, RBM41, ATAD2B, PARD3, GAPDH, PRKACB, TTC17, AKR1B1, CCDC6, MAPK6, ADCY9, SPAG1, RAB34, PDS5A, HNF1A, TLE5, SOX9, STAU1, EMP3, CIB1, EIF5B,
PIP5K1A, ARFGEF2, NCAPG2, SERPINE1, SMG6, METTL15, CKAP4, COPA, TRIM16, POLR1A, WWP1, PRNP, HMOX1, CAPNS1, RNF10, SLC38A10, HSPA8, CCDC66, TNS3, GPBP1L1, BRD4, P3H2, DHCR7, SMIM44, KIF3B,
METAP2, TASP1, SIK2, CENPF, CFDP1, FBXL17, TMEM106B, CENPK, TFCP2, MGST3, TSKU, HSP90AA1, LRIF1, HADHB, DENND4C, EXOC6B, SUPT20H, SESN1, EIPR1, ATP6V0E1, RNASEK, UBR4, KRT18, EEIG1, ARMH3,
LARP4, UQCC1, S100A6, DUSP5, LRPPRC, PDIA6, DIAPH1, NPAS2, EIF2B2, CST1, AKR1B10, LPP, ATP6V0A1, UBE2H, STOX2, IGF2BP1, TSPAN3, DRAM1, TMEM267, ABCG2, BCAS3, PKM, AHI1, SCARB2, S100A10,
MUSK, USP54, CCNY, BTRC, AKR1C1, TAPBP, MTMR4, RPL7A, ARID1B, PFN1, HDGFL3, TLR1, BRD7, APLP2, GCN1, PTP4A2, CHKA, GNAS, SLC44A1, ABCC2, ANKS1B, CNTROB, AP4E1, DUSP4, MTERF1,
PTBP3, SERPINB6, ARHGAP24, ZC2HC1A, ABCB8, GRAMD1B, DENND5B, RBBP7, ANXA1, TBL1XR1, EHBP1, TRIP12, MYO1B, RNF216, CYP20A1, ARF3, MGLL, ARRB1, E2F3, CAVIN1, SAMD4B, SPNS1, BRCA1, PCYT1A, AP3D1,
MTDH, CARMIL1, BBX, DNAJC7, NACC1, SETD3, NSD2, PRPF40B, RPL35A, ARHGAP21, PDE7B, IFT172, NRIP1, HDHD3, FAM91A1, CD44, CHCHD2, NOVA1, TOB1, KDM5A, TGFBR3, CACUL1, GDE1, FTL

Down-regulated or lower (500):
STYXL1, OGA, CLSTN1, TPM4, MIPOL1, RNF19A, GNPDA1, WSB1, COL4A4, CYP24A1, SLC20A2, SCN9A, RILPL1, LPAR1, ALDH3A2, CCDC91, ARHGEF28, NCOR2, SLPI, PDE7A, MIB1, XRN2, PHF14, NOSTRIN, CERS6,
AGAP1, IMMP2L, NTN4, BASP1, TAOK3, GAB2, TRA2A, LGR4, PTPRJ, SEMA3C, NR4A2, ST6GAL2, WWTR1, WIPF1, ESYT2, KSR1, SLC7A11, HGD, RBM6, HNRNPU, KRT7, PCGF6, STAG2, CCNYL1, PDIA5,
TNRC6B, CPNE4, CDC123, MAP4K3, MYADM, CMSS1, FAM107B, IGF1R, GNS, KDM3B, SPAG9, WDPCP, RPS14, RBM39, PRPF3, DMXL2, KLF5, WWP2, GLG1, KYNU, RIOK3, ANK3, PRICKLE2, FYCO1, FA2H,
DIP2B, GNB1, FLVCR1, OPA3, SFTPA2, UBE2K, IQCB1, ZBTB4, PPP4R3A, ACBD6, MBTPS1, NUFIP2, PTPRM, HDAC8, CSNK2A2, DSG2, GOLGA8B, MED13, KIF1B, DCAF6, TBC1D8, FN1, SMC1A, DERA, HGSNAT,
RPL8, PIK3CB, PTGES2, SENP6, PSMA4, CPLANE1, RPS15, LTAP1, DDX54, PARP4, DYM, WDR44, RPS6KA3, KMT2A, TMEM41B, ARID2, RBPMS, SND1, PHB2, NR3C1, DGKH, MYO1E, WWOX, ARHGAP26, PDE10A,
ATM, CEMIP2, PALLD, ITSN1, DNAJC22, MEF2D, RBFOX3, TRIM24, CLINT1, SCAF8, EIF2A, BAZ1B, NACA, RUSC2, MAP7, RPS8, PCDH9, DAPK1, GPCPD1, USP36, CNTNAP3, FHIT, HSP90B1, MYO19, PHIP,
PDE8A, TPI1, RPL23, FOXK2, JPT1, TAF1, HMG20A, MARCHF6, RRBP1, CREBBP, SNRPD2, ABI1, QTMAN, ATXN2, INVS, PPP1R12B, NAMPT, TLK2, RPLP0, HNRNPC, PDE4D, IARS1, EPRS1, GOLGB1, TAB2,
TCP1, SRGAP1, SCD, RNF213, HNRNPL, PUS7, SMG7, AFG3L2, SMARCC1, CCDC138, UBR2, WWC1, NFE2L2, ZFAND6, ABCC3, MUC5B, TNFRSF10B, PPP1CB, KLHDC4, RPL32, HNRNPUL1, SCN8A, MPRIP, VKORC1L1, ACVR1B,
TMED3, SPATS2L, IGFBP3, SLC7A1, CREB3L2, KANSL1, ASAP2, GRAMD1A, CUL3, SMAD2, CLIP1, NPRL3, STAU2, ITGB1, RSL1D1, SH3PXD2A, VPS35L, CDR2, ZNF652, NCOA2, OSGEP, CSGALNACT1, TUBA1B, IRS2, RPS3,
KMT5B, NDUFS4, CEACAM6, RARS1, C2CD3, MPG, FKBP9, NCOA3, ZSWIM6, DOCK5, EXOC4, GLIS3, ASPH, MICU2, GTF2I, UBC, PHC3, SMC5, ACTR2, EPS8, UPF3B, SUCLG2, MAP3K14, CUL4A, ASAP1,
ALCAM, HSPD1, ADNP, SLC23A1, PDZD8, AK1, PUM2, SLC3A2, PACSIN2, KRT81, IGF2BP3, PTPRA, CACNA1D, CNOT4, HECTD1, SGMS1, PTCD3, PAPPA, BICC1, RAB11FIP1, HSPA5, SLC7A5, GPRC5A, DNAJC2, DNM1,
HMMR, RPL13A, ARTN, FGA, VIM, USP53, LRMDA, TMEM184A, HSPA9, PRKCA, TMEM131, SNRNP70, NRP1, MORF4L1, RNF103-CHMP3, SRP54, LAMB1, IGFBP4, PDIA3, ZNF644, CCT5, EML4, PDGFD, CA12, PABPC1,
PTK2, SHANK2, MED13L, LIMCH1, MUC5AC, PLD5, NEDD4L, RHOBTB1, MLH3, EIF2S2, MSI2, RASAL2, SETD5, DCAF7, FLNB, YWHAE, GIGYF2, NR1D2, PLS3, CRIM1, NIPSNAP2, FOXP1, TAF15, NOP58, TTC28,
ATP1B3, DEK, TBK1, RPS9, TMEM156, CNKSR2, PRAG1, SLC7A7, RHOBTB3, RBM33, NLN, FUS, TLK1, ITGA3, EXOC6, CHD4, TOMM70, ZBTB20, AGR2, HM13, LRRK1, MED27, DPP8, SEMA3A, TNFAIP8,
SIN3A, DHDDS, CDK13, NR2C2, MAN1A2, RPL18, BABAM2, XRCC5, MTFMT, TJP1, TCERG1, PITPNA, UACA, RPS16, AKAP9, MAP7D3, ANKIB1, TCF12, GMDS, SLC9A8, PPHLN1, PARG, MLPH, RNASE1, ZNF638,
SERPINA2, PLAUR, MAP4K4, DOCK1, CEP290, PEX14, ARPC2, SHTN1, BMPR2, CUX1, CYSTM1, DCBLD2, TP53, EHMT1, AKAP11, TENT2, GPATCH2, CFH, TBCD, LMBR1, P4HB, GEN1, OGT, SP3, DBF4B,
WAC, SFSWAP, RHOQ, RNF138, SLC1A5, REEP5, TMEM117, LTBP1, PTPN12, RICTOR, GOLGA4, MYO10, GTF2IRD1, LMAN1, PARD3B, GFPT1, THSD4, SYNRG, ERRFI1, UBE3C, ACACB, UBA2, TMOD3, MAP2K4, MRTFA,
SCAF11, RHPN2, GNB2, HSP90AB1, MAP3K21, CSE1L, RPS18, DIAPH2, MSH2, SLTM, NCKAP1, ITCH, FSTL4, GPC6, TCF7L2, MAPKAPK2, SMCHD1, YWHAQ, PDE3A, MYL6, SEC24D, COP1, MYO5C, HECTD4, TAOK1,
EZR, NPLOC4, BICRAL, NCOA7, HNRNPM, FBXO17, PLS1, SCMH1, BIRC6, TMEM164, STX8, PBLD, FNDC3A, LUC7L3, SPATS2, CEP112, KLF3, SEPTIN6, FTO, RPS2, RAB10, THRB, MAP4, RFX7, PCED1B,
ACTG1, BAIAP2L1, FLNA, DDX46, RAB1A, CTNNA1, MTUS1, B4GALT1, CAPZA2, PDLIM5, FGFR1, PUM1, FOSL1, NINL, GLYR1, KCNJ14, ASPM, ARFGEF1, PLCB1, HUWE1, YWHAZ, DHX32, NBEA, RPS11, TRIM44

Set: A549 MERCAPTOPURINE 100NM 24H
